# BATF KO MOUSE GSE54215 CREEDSID GENE 1522

Organism: Mus musculus
Source: Enrichr library TF Perturbations Followed by Expression
Set type: genes differentially expressed after knockdown, knockout, mutation or overexpression of the named gene
Resource: http://www.ncbi.nlm.nih.gov/geo/

Up-regulated or higher (215):
Abracl, Acot9, Acsl5, Actb, Actg1, Adgre5, Alox5ap, Anxa1, Anxa5, Ap3s1, Atp5f1d, Atp5f1e, Bank1, Bola2, Btg1, Btg2, Calr, Capza2, Capzb, Casp1, Ccl5, Ccr2, Ccr6, Cct5, Cd24a,
Cd44, Cd52, Cd72, Cd74, Cd79b, Chsy1, Cirbp, Cotl1, Cox7a2l, Crip1, Crlf2, Cst7, Ctsg, Ctss, Ctsw, Ctsz, Cyba, Cybb, Dazap2, Dbi, Ddit4, Eef1a1, Eef1b2, Eef1d, Eef1g,
Eif3i, Eif4b, Eif5a, Elovl5, Eomes, Ero1a, Erp29, F13a1, Fbl, Fcer1g, Fcmr, Fgf13, Flna, Fos, Fth1, Fus, Fxyd5, Gapdh, Gas5, Gbp2, Gbp3, Gbp6, Gbp7, GIMAP3P, Gimap4,
Gimap7, Cycs, Gm2a, Gng10, Gpx1, Grn, GVINP1, Gzma, Gzmb, Hcst, Hint1, Hmgb1, Hnrnpa1, Hnrnpab, Hp, Hprt1, Hsp90b1, Hspa5, Hspa8, Id2, Ifi30, Ifitm3, Ighm, Iglc2, Il18r1,
Il2rg, Irf1, Irgm1, Itgb2, Jchain, Jun, Jund, Klrc1, Klrk1, Lamp1, Lgals1, Lgals3, Lsm4, Ly6d, Ly6e, Ly86, Manf, Mpo, Ms4a1, Ms4a3, Psap, Mtpn, Neat1, Nlrc5, Nme2,
Nop53, Npc2, Npm1, Cnp, Nptn, Nrros, P4hb, Park7, Pde2a, Pdia3, Pdia4, Pfdn5, Pfn1, Pgk1, Plaat3, Plac8, Pnp, Pou2af1, Prg2, Prr13, Prtn3, Psma2, Psmb10, Psmb8, Psmb9,
Psme1, Psme2, Ptpn18, Rbm3, Rpl10, Rpl13, Rpl17, Rpl22, Rpl3, Rpl38, Rpl39, Rpl6, Rpn1, Rps13, Rps15a, Rps18, Rps19, Rps2, Rps20, Rps27a, Rps28, Rps4x, Rps9, S100a11, S100a4,
S100a6, S100a8, S100a9, Scart1, Sdf2l1, Sec61g, Sema4a, Serinc3, Serp1, Sh3bgrl3, Slc28a2, Slpi, Snx17, Spcs2, Spn, Stat1, Stx7, Tagln2, Tkt, Tm6sf1, Tmbim6, Tmem123, Tmem176a, Tmem176b, Tomm20,
Lcp1, Tpm3, Tpt1, Tspo, Tuba1b, Txndc5, Tyrobp, Ubald2, Uqcrfs1, Use1, Vcp, Vcpkmt, Vdac2, Vim, Xbp1

Down-regulated or lower (262):
Ablim1, Ccr9, Acp5, Adam19, Adcy7, Adnp, Amd1, Anp32b, Ap4s1, Arhgap15, Arhgap45, Arid1a, Arl4c, Arl6ip5, Arpc1b, Arpc2, Atf1, Atp11b, Atp1b1, Atp1b3, Atp5pb, Atp5pd, Atp5pf, Batf, Bcl11b,
Bptf, Brd2, Bud31, C12ORF57, Cacybp, Calm2, Capza1, Ccar1, Ccnd2, Ccndbp1, Ccnl1, Ccr7, Cct6a, Cd2, Cd27, Cd3d, Cd48, Cd5, Cd53, Cdk5rap1, Cdk6, Cfl1, Churc1, Clec2d, Clk1,
Cnbp, Cnn2, Cnot6l, Cox6a1, Coxfa4, Crebbp, Cstf2t, Ctcf, Ctse, Cyb5a, Dapl1, Dazap1, Ddx17, Ddx3x, Ddx5, Ddx6, Dgka, Dhx15, Dkc1, Dmac1, Dnajc9, Dock11, Dusp2, Dynll1, Eef1e1,
Egr1, Eif1b, Eif3f, Eif4a1, Eif4a2, Emg1, Erh, Esyt2, Evl, Fam78a, Fau, Fcf1, Fkbp3, Fyb1, Glrx5, Gng5, Gpbp1, Gramd1a, Gramd2b, H3f3a, H3f3b, Hectd1, Helz2, Hnrnpa2b1, Hnrnpf,
Hnrnpu, Hsdl1, Icam2, Ier2, Ifi209, Ifi35, Ifit1, Imp3, Ikbke, Il7r, Immp1l, Inpp5b, Iqgap2, Irf7, Isg15, Itgae, Itm2a, Itm2b, Jak1, Jtb, Klrd1, Kmt2c, Larp4b, Lat, Lck,
Lcp2, Ldha, Lnpep, Ltb, Macroh2a1, Mat2a, Mettl9, Mgst2, Mrfap1, Mrpl32, Mrps24, MT2A, Myb, Mylip, Naca, Ndufb11, Ngly1, Myc, Nop10, Nop58, Nr1i3, NR1I4, Nup153, Id3, Pabpc1,
Pabpn1, Paip2, Pbrm1, Pcbp1, Pcbp2, Pdcd5, Pde3b, Peli1, Pim2, Pink1, Polr2k, Ppp1cc, Prkch, Prkcq, Prrc2c, Ptma, Ptp4a2, Ptprc, Rab10, Rack1, Rap1b, Rasal3, Rbbp7, Rbm7, Rcor1,
Retreg1, Rgs10, Rheb, Zfp36, Rnf145, Rnf213, Rpl18a, Rpl22l1, Rpl28, Rpl35, Rpl35a, Rpl36, Rpl36a, Rpl4, Rpl41, Rpl8, Rps11, Rps12, Rps15, Rps17, Rps23, Rps24, Rps25, Rps26, Rps5,
Rps7, Rps8, Rsrp1, Rtp4, S1pr1, Samd9l, Saraf, Sash3, Satb1, Sell, Selplg, Sf3b1, Shisa5, Skp1, Slc15a2, Smc4, Snrpe, Snrpg, Srrm2, Srsf2, Srsf4, Srsf5, Srsf6, Srsf7, Ssh2,
Stk10, Stk17b, Stk38, Stk4, Strn3, Sumo2, Sun2, Tapbp, Tbc1d10c, Tceal9, Tcf7, Tdp2, Tdrp, Tex10, Tex30, Tgfbr2, Thy1, Timm23, Tma7, Tmem71, Tmem87a, Tmsb4x, Tomm5, Tpr, TRA,
Ttc28, Uba2, Ube2a, Ube2g1, Uqcrb, Vps28, Wdr26, Ybx3, Ywhab, Zc3h11a, Zfp36l1, Zfp36l2

Study: GSE54215
